Gene list: 24hr nifedipine
Species: Rattus norvegicus
Database: Enrichr library TG GATES 2020
Set type: genes differentially expressed in rat or human cells and tissues after a compound
Resource: https://toxico.nibiohn.go.jp/english/

Genes (1152):
4933427D14Rikl Aadac Aadat Abat Abca8a Abcb1a Abcb8 Abcc3 Abcc4 Abcc6 Abcd2 Abcg2 Abhd1 Abhd2 Abhd4 Acaca Acacb Acat2 Acbd6 Accs Acly Aco2 Acot13 Acsl5 Acy3
Acyp2 Adamts7 Adamts9 Adgrg2 Adgrv1 Adh1c Adpgk Adprm Adra2b Adrm1 Adss1 Aebp2 Afap1l2 Afg1l Afg2b Afp Agk Agtr1a Agxt Ahcyl2 Ahsa1 Aimp2 Ak6 Ak7 Akap1
Akap11 Akap5 Akap7 Akip1 Akr1c3 Akr7a3 Alas1 Aldh1a1 Aldh1a7 Aldh1b1 Aldh5a1 Aldoa ALDR5 Als2cl Angptl2 Ankh Anxa4 Anxa7 Dao Ap1s1 Apbb3 Apex1 Apln Apmap Apobec1
Apol7a App Aqp11 Aqp9 Por Arhgap18 Arhgap6 Arhgef37 Arl14ep Arl2 Arl6 Arl6ip1 Arpp19 Arrdc4 Asf1a Asns Aspa Aspg Aspm Atf4 Atf5 Atl2 Atp11a Atp2b2 Atp6v1g1
Atp6v1h Atpaf1 Atrn Aurka Aurkb Avl9 Azin1 Babam1 Bag3 Bbox1 Bcar3 Bcat2 Bckdk Bcl6b Bex3 Birc5 Blvra Bmf Bmyc Bnip3 Bnip3l Bola1 Brix1 Btg2 Bub1
Bub1b Bysl C2cd5 C5h1orf210 C8h11orf52 C8h11orf65 Ca14 Ca3 Ca5a Cables1 Cacybp Cadps2 Camkk2 Cant1 Carhsp1 Cars1 Castor2 Cav2 Cavin3 Cby1 Cc2d2a Ccdc137 Ccdc66 Ccdc86 Ccdc92
Ccl26 Ccna2 Ccnb1 Ccnb2 Ccnd1 Ccnf Ccng2 Ccser2 Cd1d1 Cd99l2 Cdc20 Cdc45 Cdca2 Cdca3 Cdca5l1 Cdca8 Cdk14 Cdkn2c Cdkn2d Cdkn3 Cdt1 Cebpz Cenpf Cenpm Cenpt
Cenpw Cep104 Cep76 Cers6 Cgn Chd7 Chic1 Chn2 Chordc1 Chpf2 Ciapin1 Cibar1 Cimap1b Cited2 Cks2 Clcn5 Cldn10 Clec2d2l2 Clip2 Colq Cltb Cmss1 Cmtm6 Cndp2 Cnot6
Col12a1 Col8a1 Copg2 Coq10a Coq8a Coro1c Cox19 Cpap Cpsf2 Cpsf6 Creb3 Creg1 Crem Crnkl1 Crppa CRXOS Cryl1 Cryz Csnk1g3 Csrp1 Ctf1 Cth Ctsd Ctsk Cxcl12
Cxcl13 Cyfip2 Cyp1a1 Cyp26a1 Cyp26b1 Cyp2c23 Cyp2j10 Cyp2j3 Cyp3a23-3a1 Cyp3a9 Cyp4a3 Cyp4f6 Cyp51 Daam1 Dab1 Dapk1 Dbi Dcaf6 Dctpp1 Ddhd1 Ddit4 Ddx17 Ddx18 Ddx21 Ddx39b
Decr1 Dedd2 Dennd2a Dennd2d Dennd4c Depdc1b Dglucy Dimt1 Dio1 Dixdc1 Dlgap5 Dlst Dmac2l Dnaja1 Dnajb1 Dnajb2 Dnajc12 Dnajc2 Dnajc21 Dock11 Dock6 Dtl Dtx3l Dynlt3 Eaf1
Ech1 Eci1 Ecpas Ect2 Eef1e1 Egln1 Lbp Eif2b3 Eif2s2 EIF3J1 Eif4b Eif4ebp1 Elapor1 Elovl5 Elovl6 Emp1 Enpp2 Enpp3 Entpd5 Eny2 Epb41 Ephx1 Eppk1 Erp44 Esco2
Espl1 Ethe1 Evc Exosc5 Extl2 F5 Fabp5 Fads1 Fads2 Fahd2a Fam117b Fam13a Fam149a Fam3a Fance Fasn Fbxo21 Fbxo30 Fbxo5 Fbxw5 Fdft1 Fer1l5 Fga Fgf21 Fggy
Fgl1 Fgr Fhl1 Fitm2 Fmo1 Fndc4 Foxa1 Foxh1 Foxm1 Foxp1 Frk Ftsj3 Fxr1 Fzr1 Gaa Gabarapl1 Gadd45a Gadd45b Gadd45g Gale Gar1 Gas5 Gas6 Gbp7 Gca
Gcgr Gch1 Gclc Gclm Gde1 Gdf11 Gfra3 Gga2 Ggcx Ghitm Ghrl Glcci1 Gldc Gls2 Glyatl2 Glyctk GM14744 Gm2a GM4961 GM50478 Gmfb Gmps Gna14 Gnat1 Gnb4
Gne Gnl2 Gnl3 Gnmt Golm1 Got1 Gpam Gpank1 Gpatch4 Gpcpd1 Gpd1l Gpr108 Gpr137b Gpr146 Gpr37 Gprasp2 Gpt2 Gpx1 Gpx2 Gramd2b Greb1l Grhl1 Gsr Gsta3 Gsto2
Gstp3 Gtf2h1 Gtpbp4 Gtse1 Gucy1b2 Gyg1 H1f10 H2AW H2ax H6pd Hacd2 Hacl1 Hao1 Haus4 Hddc3 Hdgf Heatr1 Hebp1 Hectd1 Hes6 Hibch Hirip3 Hlcs Hltf Hmgcr
Hmgcs1 Hmgn2 Hmmr Hmox1 Hnrnpa2b1 Hnrnpa3 Hnrnpdl Hnrnpll Hpf1 Hps1 Hsd11b2 Hsd17b2 Hsd17b6 Hsd3b7 Hsdl2 Hsp90ab1 Hspa1a Hspb8 Hsph1 Htatip2 Hyal3 Hyi Hykk Iars1 Id4
Idi1 Ier2 Ifrd1 IGF1SL2 Igf2bp3 Igfals Igfbp1 Igfbp2 Igll2 Igsf10 Ihh Il11ra1 Il18bp Il1r1 Il1rap Il33 Impact INF2Q Inmt Insig2 Ints7 Ipo5 Ipo7 Ipp Iqgap3
Irf6 Irs3 Isoc2b Itga5 Itgb3bp Ivd Iyd Jam2 Jchain Jmjd6 Josd1 Jrk Kcmf1 Kctd11 Kctd20 Kctd5 Kctd6 Keap1 Kiaa0040 Kif11 Kif18b Kif20a Kif20b Kif22 Kif23
Kifc1 Klf11 Klhl21 Klrg1 Kng2 Knstrn Kntc1 Kti12 Kxd1 Kynu L3hypdh L3mbtl2 Lama3 Laptm4b Lcmt1 Ldah Cdk1 Ldhd Lgals2 Lgals3 Lgals8 Lias Limk2 Lipc Lmna
LOC100909928 LOC100910558 LOC100911627 LOC100912031 LOC100912093 LOC100912606 LOC102546432 LOC102546784 LOC102549203 LOC102549726 LOC102550606 LOC102552343 LOC102552625 LOC102554796 LOC102555377 LOC134484068 LOC501038 LOC684841 Lpl Lrp2 Lrp3 Lrp5 Lrrc51 Lrrfip2 Lrrn4
Lsm10 Ltbr Lyrm9 Lysmd2 Macir Maco1 Macrod1 Mafb Maff Mafg Mageh1 Malsu1 Manba Map2k6 Mapk1 Mapk9 Mapre3 Mars1 Masp2 Mcee Mcoln1 Mcpt1 Mcrip2 Mdfic Mdh1
Mdm2 Mdp1 Me1 Me3 Med4 Meis1 Melk Mest METTL7A1 Mfhas1 Mfsd6 Mgat4b Mgmt Mgst2 Mgst3 Mical2 Mindy1 MINDY4B-PS Mki67 Mknk2 Mmd2 Mmgt1 Mmp15 Mpdz Mpg
Mppe1 Mpst Mpzl2 Mreg Mro Mrpl14 Mrpl47 Mrpl49 Mrps11 Mrps16 Mrps18b Msmo1 Mt2 Mthfr Mtmr7 Mvk Mxd3 Mybbp1a Myc Myh10 Myo7b N4bp2l1 Naa15 Naa16 Nampt
Nap1l1 Nap1l3 Nars1 Nat8 Nceh1 Ndrg2 Ndufaf4 Ndufaf7 Ndufs7 Ndufv3 Nectin2 Nek3 Nek9 Neurl1 Cbfb Nif3l1 Nip7 Nle1 Nlrc5 Nme1 Nmnat3 Nob1 Noc2l Nol3 Nol8
Nolc1 Nop2 Nop53 Nop56 Nop58 Npas2 Slc66a1 Nploc4 Nqo1 Nr1d1 Nr1d2 Nr1i3 Nr2c2ap Nrbp2 Nrep Nrf1 Nrg1 Nrn1 Nsfl1c Nubpl Nuf2 Nup153 Nup93 Nupr1 Nusap1
Nutf2 Oaf Ociad2 Ocrl Opa3 Osgepl1 Otud6b P2ry2 Pabpc1l2a Pabpn1 Pacsin2 Pafah1b1 Pak1ip1 Papola Pard3 Parp1 Parp9 Pbk Pcf11 Pcgf6 Pclaf Pcp4l1 Pcsk9 Pdcd4 Pdf
Pdgfc Pdgfrb Pdia5 Pdp2 Pdxp Pdzrn3 Peds1 Pelo Perp Pex11a Pex19 Pgrmc2 Phgdh Phtf1 Pigh Pigp Pik3c2g Pik3cb Pinx1 Pip4p2 Pisd Pklr Pla1a Pla2g12a Pla2g6
Plaa Plaat3 Plce1 Pld1 Plekha3 Plekhb1 Plekhf1 Plekhh1 Plgrkt Plk1 Plpp2 Pls1 Plxna2 Pm20d1 Pm20d2 Pmm1 Pnisr Pnkd Pnpla3 Polr1b Polr1e Polr1f Polr3g Pomt1 Pon3
Popdc2 Poteml2 Ppa2 Ppan Ppara Ppard Ppat Ppcs Ppp1r14a Ppp2r5c Pprc1 Prc1 Prcd Prcp Preb Prim1 Prlr Prmt2ip Prmt3 Prodh1 Prpf4b Psat1 Psma1 Psma2 Psma4
Psma5 Psma7 Psmb10 Psmb8 Psmb9 Psmc2 Psmc3 Psmc4 Psmc5 Psmc6 Psmd1 Psmd12 Psmd13 Psmd14 Psmd3 Psmd4 Psmd5 Psmd6 Psmd7 Psme4 Pspc1 Psph Pstk Tep1 Ptgfr
Ptgr1 Ptpn21 Ptprd Ptprf Ptprk Ptprn Ptprs Ptrh2 Pttg1 Pygl Pyroxd2 Qpct Qprt R3hdm2 Rab27a Rab30 Rab40b Racgap1 Rad17 Rad23b Ranbp2 Rapgef4 Raph1 Rarb Rbfa
Rbm27 Rbm39 Rbm5 Rbmxl1 Rcbtb2 Rcc2 Rdh11 Rdm1 Reck Reep5 Rell1 Retreg1 Rfc4 RGD1559600 Rgs4 Rhbdd1 Rhbdd3 Rhbdf1 Ribc1 Rif1 Rnaseh2a Rnd3 Rnf113a2 Rnf139 Rnf141
Rnf144a Rnf151 Rnf26 Rnf39 Rpa1 Rpain Rp2 Rprm Rrm1 Rrp1 Rrp12 Rrp15 Rrp7a Rrp8 Rrs1 Rsrc2 Rtn4 S100a10 S1pr1 Sack1d Sapcd2 Sar1b Sardh Sars1 Saxo6
Scaf11 Scarb2 Scd Scnn1a Scyl3 Sdad1 Sdc1 Sdr42e1 Sds Sdsl Sectm1b Sephs2 Serpina6 Serpinh1 Sesn1 Sestd1 Setd4 Sez6 Sgf29 Sgo1 Sh2d4a Shcbp1 Shkbp1 Siae Sik2
Sirt4 Ska1 Ska3 Skic3 Slc16a12 Slc17a4 Slc1a4 Slc25a10 Slc25a12 Slc25a17 Slc25a28 Slc25a33 Slc25a37 Slc25a42 Slc25a48 Slc25a51l1 Slc26a1 Slc26a8 Slc28a2 Slc2a9 Slc30a1 Slc34a2 Slc35e3 Slc37a4 Slc38a3
Slc38a9 Slc39a10 Slc39a11 Slc3a2 Slc44a1 Slc44a4 Slc45a3 Slc67a2 Slc6a12 Slc6a4 Slc6a6 Slc6a9 Slc7a1 Slc7a11 Slc7a5 Slco1a4 Slco1a6 Slco2a1 Sltm Smg5 Smim1 Smim24 Smoc1 Smtn Smyd2
Smyd4 Snap29 Snx10 Snx21 Sorbs3 Sox4 Sox7 Spc24 Spc25 Spink1 Spon2 Spryd7 Sqle Sqstm1 Srd5a1 Srfbp1 Sri Srsf1 Srsf4 Srxn1 Ssx2ip St8sia3 Stac3 Stard4 Stard5
Stau2 Stbd1 Steap3 Steep1 Stip1 Stk40 Stn1 Stra6l Strbp Stt3a Sub1 Sulf2 Sult1c2a Sult1c3 Suox Syne1 Tacc3 Taf9b Tardbp Tars2 Tars3 Tbc1d15 Tbc1d31 Tbk1 Tbl3
Tbx3 Tcea3 Tcf19 Tef Tent5a Tex2 Tfap4 Tfcp2l1 Tfe3 Tfpi Tfrc Tgfbi Tgfbrap1 Thbd Thnsl2 Thrsp Timcc Timm10b Timm29 Timm8a1 Timm9 Tk1 Tkfc Tln2 Tm2d3
Tm7sf3 Tm9sf3 Tma16 Tmem106b Tmem132a Tmem144 TMEM167 Tmem214 Tmem252 Tmem268 Tmem38b Tmem50b Tmem62 Tmem67 Tmem86a Tmem9 Tmem97 Tmlhe Tnfrsf1a Tnfrsf9 Tnpo1 Tns2 Tom1l2 Tomm70 Top1
Top2a Tppp Traf3 Trib3 Trim25 Trim26 TRIM34B Trim37 Trim5 Trim59 Trmt6 Trmt61a Tsc22d1 Tsen2 Tsku Tspan31 Tspyl4 Tsr1 Tstd3 Ttc38 Ttc8 Ttk Ttpal Tuba4a Tubb6
Tulp3 Tut1 Txlna Txlng Txnl1 Txnrd1 Tyms Uba7 Ube2c Ube2e1 Ube2e3 Ube2t Ube4b Ubqln1 Ubqln2 Ubr3 Ubxn2a Ubxn4 Ufd1 Ugdh Ugt2a1 Ugt2b1 Unc5cl Unkl Usp10
Usp14 Usp15 Usp20 Utp14a Utp25 Utp3 Vangl1 Vav2 Veph1 Vnn1 Vps26a Vps36 Vsig10 Wdfy1 Wdr12 Wdr3 Wdr43 Wdr45 Wfdc2 Wnt4 Wwc3 Wwox Wwp2 Xpnpep2 Xpot
Yars1 Ypel2 Ywhag Zbtb42 Zbtb5 Zdhhc2 Zdhhc7 Zfand2a Zfand5 Zfp266 Zfp287 Zfp385b Zfp420 Zfp426 Zfp593 Zfp618 Zfp703 Zfp758 Zfp764l1 Zfp874b Zfp958l1 Zng1a Znrd2 Zpr1 Zranb2
Zrsr2-ps1 Zwint
